Gene set: IFNAR1
Species: Homo sapiens
Database: Harmonizome dataset LINCS L1000 CMAP CRISPR Knockout Consensus Signatures
Description: interferon (alpha, beta and omega) receptor 1. The protein encoded by this gene is a type I membrane protein that forms one of the two chains of a receptor for interferons alpha and beta. Binding and activation of the receptor stimulates Janus protein kinases, which in turn phosphorylate several proteins, including STAT1 and STAT2. The encoded protein also functions as an antiviral factor. [provided by RefSeq, Jul 2008] (NCBI Entrez Gene Database, 3454)
Link: https://ncbi.nlm.nih.gov/gene/3454
Set type: gene perturbation
Association: gene-gene associations by differential expression of gene A following perturbation of gene B
Measurement: gene expression by L1000 assay

Increased expression (249):
KRT19, SELENOP, LTF, OLFM1, CLU, AZGP1, SSBP2, PEG10, ANPEP, PFN2, LRIG1, A2M, KRT7, CD40, DCLK1, NPY1R, PIP, FBN2, GNAS, TBC1D9, COL4A5, SDC2, TNFAIP6, LMO3, HPGD,
RNASE1, FOXA1, INSR, ASPH, IGFBP4, ADH1B, CYP1B1, APOB, BEX1, CAV1, ZFP36L1, ARHGAP29, DES, ASPN, PLPP3, APMAP, CYP4B1, HHEX, FGG, G0S2, GATA3, ACSL1, MYBPC1, PPP1R3C, TENT4A,
MB, UGDH, PBX1, TGFBR3, APOD, TSPYL5, BRD4, ALB, TCL1A, REEP1, NIT1, C1orf115, SETBP1, POLR2L, CHRDL1, FIS1, TUBA3D, ARNT2, RGCC, FAM110B, SOX9, MEOX2, CDK14, CD99, PIK3R1,
SH3BP4, CXADR, BCAT2, NXN, AUTS2, SYNM, PPL, NPM3, VAMP1, TPM2, DUSP5, PLEKHF2, SDHA, TNC, OLFML2A, OGN, MICU2, AGRN, TNNI2, ACKR1, DHRS2, SUB1, SV2B, KRT14, CUX2,
ABHD6, CADPS2, SPARCL1, MGP, COL1A1, ARG2, TGFBI, TMPRSS4, RAB38, TRPS1, PPP1R1A, EIF5B, SLC38A1, SEPTIN10, ENPP1, MYL2, MYOT, KRT18, NELL2, APOA1, EPHX1, IL1R1, SDHAP1, PTN, KCTD5,
ZBTB18, MET, SERPINF1, GPR183, MFAP5, SLC24A3, NPTN, SERPIND1, CPA3, PRKCB, PON3, NEFH, LDOC1, CYP26B1, S100A4, SMARCA1, SLC39A6, SMCHD1, PTGER3, NXT2, CGRRF1, TENM1, ZNF331, MAPK6, MFAP4,
ATP6V0E2, PDGFRL, APOA2, COL4A6, ASGR1, NAT1, EIF4G1, EPAS1, TNS1, PCP4, PDCD6, GABRE, OSR2, XIC, HMGB1, USP13, CASP3, RFTN1, JCHAIN, LRRFIP1, WASL, STK26, NAA15, ARHGDIB, UAP1,
TGFB3, CRIP2, MYO5C, ZNF432, LPCAT1, TRIO, TSPAN9, NBEA, MEST, ERBB2, KANK2, FRS2, LGMN, AKR1B1, UBL3, RNF139, NAMPT, TMEM70, CX3CL1, PLVAP, CHN1, TCF12, EFR3A, CLDN1, TNFAIP8,
AMPH, MAN2A1, SNAP25, WTAP, REV3L, UBR7, ETS1, DPT, SLC43A3, DAD1, FRY, CPB2, NGFR, BTBD3, IRS1, MTUS1, NOVA1, BSG, SCARA3, SLC7A8, ANKRD27, CA3, FGF13, LTB, ACKR3,
LPP, PCDH17, CHI3L2, PAX5, MLF2, ETNK1, NKX3-1, TSPAN4, PLPP1, ICE1, RUNX1T1, TULP3, F13A1, APOH, SDC4, PAGE4, C14orf132, TACSTD2, FASTKD3, ASNS, SERPINB8, STUB1, CCNG2, YME1L1

Decreased expression (249):
IFITM1, PDZK1IP1, PI3, ERAP2, F2RL1, GALNT6, ADD3, MAP7, SERPINB1, SERPINE2, CEMIP, MMP12, IFI27, RGS4, LCN2, S100A7, CEACAM5, IFIT3, GPX2, CALB1, GMDS, LY75, SGK1, KIF5C, TSPO,
HERC6, VNN1, HSPA1A, DPEP1, IFIT1, IKBKE, TARBP1, DLK1, COLEC11, CA2, SGCB, LAMC2, ADM, SIK1, S100A8, NSG1, ASXL2, FOSB, UCHL1, CTSS, GUCY2C, LSM5, SFRP4, ARID4A, PIP5K1B,
MBOAT7, DKK3, CD58, GAPDH, LEFTY1, KLK10, SPRR2B, HSPA6, HAL, DKK1, RCAN1, S100P, CST1, SATB2, CSTB, HMGA2, DEFB4A, PCTP, CASP10, PTPRD, LOXL2, HTATIP2, NEDD9, ATP10B, FAR2,
TRPV2, ATP8B1, GRB7, ABLIM1, S100A10, TLE4, NOX1, IFI44, PAK1, SARAF, SPRR1A, BAG3, FABP5, NPR3, OPTN, KLK8, IFI6, MAL, GPA33, DEFB1, MARCKS, SLC3A1, APOL1, NUDT4, PIGP,
RHOBTB3, SLC16A4, ITM2C, HSP90B2P, GAL, LGALS9, UQCRH, RTP4, LAMP5, DMTF1, P2RX5, ACSM3, FERMT1, KLHDC8A, SLC17A3, ICA1, SKAP2, CXCR4, PPP2CB, JAM3, RAPGEF2, MNAT1, BTN3A2, BPHL, KCNN4,
LARS1, AK4, AOC1, SPP1, LGALS2, ENC1, BTN3A3, LGALS3BP, PAEP, PDGFRA, FGFBP1, BAMBI, PPA1, DACH1, CDH17, SMAGP, PAPSS2, MX1, UQCRB, GBP2, HSPA2, LRP4, TYRP1, GMPR, CGA,
MAST4, PRKCA, SCO2, PTHLH, ACOT13, NCALD, GSTZ1, CHP1, NFE2L3, AIM2, SPRR3, MYH10, NRCAM, HSPD1, TRAK2, PRSS3, EXOSC4, COG2, FXYD2, ABHD5, RPP40, LXN, BTK, QPCT, SLC39A8,
PRKD3, TOMM20, MUC4, PROM1, SLC27A2, CLNS1A, RNASET2, MVP, RASA4, TSPAN8, RSAD2, CDH2, UBA7, MYO1C, OAS1, TRIB2, TNFSF10, MN1, AMIGO2, HERC5, SERPINB6, FBP1, DARS1, P4HA1, RHCG,
CYBA, YTHDF1, ECM1, GNG4, CBR3, SLC25A37, ISG15, BAX, KLK6, PPP2R3C, CCL17, HOXB7, PLAU, CD1B, PURA, EDN3, USH1C, IFIH1, ZNF721, ZNF395, PRKCQ, LYPD3, RPL36, ACE2, HEPH,
CAPN2, HPRT1, TXN, DACT1, DPYSL3, OAS3, MFAP3L, DSG3, BIK, OAS2, SOX10, SERPINB5, F2R, BTN3A1, QPRT, SLIRP, LY6D, SLC1A5, EPHB2, UGT2B17, PRDX4, PARP12, FZD5, FXYD3
